# MYLK3

Organism: Homo sapiens
Source: Enrichr library LINCS L1000 CRISPR KO Consensus Sigs
Set type: genes differentially expressed after knockdown, knockout, mutation or overexpression of the named gene
Resource: https://maayanlab.cloud/sigcom-lincs/#/Download

Up-regulated or higher (243):
ABAT ABHD3 ACAA1 ADGRA3 AGT AHCY AIP ALDH1A3 ALOX15B AMPD3 ANPEP AREL1 ARID4B ARMCX1 ARPC1B ASRGL1 ASS1 ATIC ATP5F1D ATP7B BACE2 BAD BAG3 BCL2L1 BGN
BID BIK BST2 BTBD3 CA2 CBS CCL20 CCN2 CCZ1B CD81 CDC20 CDCA4 CDR2L CELF2 CFB CFI CHAC1 CHCHD7 CHI3L1 CHST15 CLDN10 CLDN3 CLEC11A CLIP2 COLEC11
COPE COX8A CST3 CUX1 CYBA CYFIP2 DBN1 DEFB1 DENND3 DLK1 ECHDC2 EEF1D EIF3G ELP1 EMX2 ENTPD4 ERGIC3 EXOSC4 FAH FGL1 FOXO1 GALNT6 GLB1 GLDC GMPR2
GOLGA8A GPR137B GPX1 GRB7 HCLS1 HDAC9 HOMER3 HP HSPA8 HSPH1 ICAM2 IDH2 IFI27 IFITM1 IFITM2 IFITM3 IFNAR2 IFRD2 IGFBP2 IL13RA1 IL1R1 IL32 IMP4 INHBA INPPL1
IRF7 IRF9 KBTBD11 KDM5D KIF14 KRT18 KRT19 LAMC2 LAMP5 LAPTM4B LAPTM5 LAT2 LCP1 LDLRAD4 LILRA2 LMO2 LRIG1 LTBP3 LY86 LYPD1 LYZ MAGED1 MBOAT2 MDK MGAT2
MICU2 MMP11 MRPL12 MRPL15 MRPL23 MRPS12 MSLN MSRB1 MT1E MT1F MT1G MT1H MT1HL1 MTHFD1 MUC16 MYB MYH10 MYL6B MYO5C MYRF MZT2A NDUFS8 NPDC1 NPIPB3 NPY
NR2F6 NT5DC2 NUP210 OXA1L OXTR PCNA PDGFC PDLIM2 PFKL PGLS PIN1 PNMA2 PNN POLE2 POLR2I PPIF PRMT5 PROM1 PTPRE PXDN QPRT RAB11FIP5 RAB15 RAMP1 RASGRP1
RASSF2 RBM38 RBP1 RETREG1 RFXANK RGS4 RHOB RNASET2 RNH1 RPS4Y1 RUBCNL RUFY2 RUFY3 RUNX1 S100A9 SAMD4A SCAND1 SERPINA1 SERPINA3 SERPINA5 SERPINH1 SETD5 SLC44A4 SLC67A1 SLF2
SMAD1 SMAD3 SMAD7 SMARCD2 SMARCD3 SNCA SPON1 SPR SS18L1 ST6GAL1 STAG3 STK39 SYBU TAF10 TAF1D THBS2 TIMM9 TIMP1 TMEM100 TMEM63A TMSB15A TNFRSF10B TPBG TRAF4 TSPYL4
TSPYL5 TXNDC9 TYMS UBR7 UCKL1 UCP2 UQCRC1 UTP14A VGLL4 VPS51 WT1 YTHDF1 ZMAT3 ZMIZ1 ZMYM2 ZNF160 ZNF512B ZNF91

Down-regulated or lower (247):
ABCG1, ACKR1, ACSL4, ACTC1, ADD3, ADGRG6, ADH1B, ADIPOQ, ADIRF, ADM, AGTR1, AIDA, AKR1B10, AKR1C1, AKR1C2, AKR1C3, AMIGO2, ANGPT1, ANXA10, APOBEC3G, APOD, APOLD1, AQP1, AQP3, AREG,
ARL6IP1, ARNT2, ASPH, ATP6V1A, BTG1, CA4, CALB2, CALD1, CALML3, CAMK2N1, CAV1, CAV2, CAVIN1, CCNB1, CD1E, CD36, CD59, CD8A, CD96, CDA, CDH1, CDH19, CEACAM1, CEACAM5, CEACAM6,
CFD, CHGB, CLC, CLCA2, CLCA4, CLEC2B, COL15A1, COL21A1, COL4A6, CORO1C, CPA3, CREM, CRIM1, CRYAB, CSTA, CTNNAL1, CXCL5, CXCL9, CYB5A, CYTL1, DDI2, DES, DMD, DNAJB4, DUOX2,
E2F2, EDNRB, EHBP1, EIF1AX, ENPP2, EREG, FABP4, FCGBP, FGFR3, FOXF1, FOXF2, FST, FXYD1, GCG, GLA, GLIPR1, GNG12, GPM6B, GPR171, GPR87, GSTA1, HEY1, HK2, HOPX, HPGD,
HSPB8, ID1, IDO1, IFI16, IGF2BP3, IGFBP4, IL7R, INHBB, INSM1, ITGA2, IVNS1ABP, JCHAIN, KCNJ15, KLF5, KRT13, KRT15, KRT17, KRT5, KRT81, KYNU, L1CAM, LEPR, LGALS4, LIMCH1, LITAF,
LPL, LRRN3, MALL, MAOA, MAP1B, MAP2K6, MAP4K4, MAP7, MCTP1, MEIS2, MET, MID1, MMP3, MOCOS, MOCS2, MPZL2, MSX1, MTCL1, MXI1, NAMPT, NCK1, NDFIP1, NKX3-1, NOTCH3, NPR3,
NQO2, NR3C1, NR5A2, NRP1, NTRK2, NTS, OLFM1, ORC1, PALLD, PBX3, PCSK5, PDCD4, PDGFD, PDZRN3, PEG10, PERP, PI3, PIP, PIR, PITX1, PJA2, PLA2G2A, PLP1, PLPP1, PLPP3,
PLS3, PMP22, PPARG, PPP1R3C, PRF1, PSCA, PSMD10, PTHLH, PTP4A1, PTP4A2, RAD23B, RAI14, RAP1A, RBPMS, RDX, RGS5, RPS6KA5, RTN1, RXYLT1, S100A10, S100A7, S100P, SAR1A, SCD5, SCGB2A2,
SEMA6A, SERINC1, SERINC5, SERPINB1, SERPINB3, SERPINB5, SERPINE2, SFRP1, SI, SLC16A6, SLC6A8, SLPI, SMC1A, SNAI2, SNAP25, SORBS1, SPARCL1, SPATS2L, SPINK1, SPINK5, SPRR1A, SPRR1B, SPRR3, SRP72, STC1,
STEAP1, STK17A, STMN2, STOM, TAC1, TBX3, TCN1, TCTN2, TFF1, TFF3, TGFBR3, THBS4, TKTL1, TM4SF20, TMEM38B, TPD52, TSPAN6, TTN, WFDC1, ZBTB18, ZNF395, ZNF586
